Arbutin_MIA PaCa-2
Homo sapiens, Harmonizome dataset Tahoe Therapeutics Tahoe 100M Perturbation Atlas

Arbutin perturbation in MIA PaCa-2 cell line (Tahoe Therapeutics)

Set type: drug perturbation
Association: gene-drug perturbation associations by differential expression of gene following drug perturbation
Measurement: gene expression by RNA-seq

Increased expression (100):
- ERRFI1 (ERBB receptor feedback inhibitor 1)
- LDHA (lactate dehydrogenase A)
- CANX (calnexin)
- RPL3 (ribosomal protein L3)
- DST (dystonin)
- EEF2 (eukaryotic translation elongation factor 2)
- APP (amyloid beta precursor protein)
- HSP90AB1 (heat shock protein 90 alpha family class B member 1)
- SET (SET nuclear proto-oncogene)
- DYNC1H1 (dynein cytoplasmic 1 heavy chain 1)
- HNRNPA2B1 (heterogeneous nuclear ribonucleoprotein A2/B1)
- MYH9 (myosin heavy chain 9)
- MACF1 (microtubule actin crosslinking factor 1)
- AHNAK (AHNAK nucleoprotein)
- DNAJC5 (DnaJ heat shock protein family (Hsp40) member C5)
- TMSB4X (thymosin beta 4 X-linked)
- NPM1 (nucleophosmin 1)
- PSD3 (pleckstrin and Sec7 domain containing 3)
- RPL13A (ribosomal protein L13a)
- HDLBP (high density lipoprotein binding protein)
- KRT18 (keratin 18)
- BCAR3 (BCAR3 adaptor protein, NSP family member)
- APLP2 (amyloid beta precursor like protein 2)
- RPL18A (ribosomal protein L18a)
- EIF3A (eukaryotic translation initiation factor 3 subunit A)
- EZR (ezrin)
- HNRNPU (heterogeneous nuclear ribonucleoprotein U)
- RPS4X (ribosomal protein S4 X-linked)
- MCL1 (MCL1 apoptosis regulator, BCL2 family member)
- HSPA8 (heat shock protein family A (Hsp70) member 8)
- YEATS2 (YEATS domain containing 2)
- CENPF (centromere protein F)
- KCNMA1 (potassium calcium-activated channel subfamily M alpha 1)
- TPM3 (tropomyosin 3)
- AHNAK2 (AHNAK nucleoprotein 2)
- RAI1 (retinoic acid induced 1)
- HNRNPA1 (heterogeneous nuclear ribonucleoprotein A1)
- EIF4H (eukaryotic translation initiation factor 4H)
- ADAR (adenosine deaminase RNA specific)
- YWHAQ (tyrosine 3-monooxygenase/tryptophan 5-monooxygenase activation protein theta)
- PLEC (plectin)
- LRRFIP1 (LRR binding FLII interacting protein 1)
- CSDE1 (cold shock domain containing E1)
- ANKRD36 (ankyrin repeat domain 36)
- SPTAN1 (spectrin alpha, non-erythrocytic 1)
- AGAP1 (ArfGAP with GTPase domain, ankyrin repeat and PH domain 1)
- OGT (O-linked N-acetylglucosamine (GlcNAc) transferase)
- MKI67 (marker of proliferation Ki-67)
- CAPRIN2 (caprin family member 2)
- TAF1 (TATA-box binding protein associated factor 1)
- HSPA9 (heat shock protein family A (Hsp70) member 9)
- TRIP12 (thyroid hormone receptor interactor 12)
- EIF4G1 (eukaryotic translation initiation factor 4 gamma 1)
- SYNCRIP (synaptotagmin binding cytoplasmic RNA interacting protein)
- ILF3 (interleukin enhancer binding factor 3)
- CEP250 (centrosomal protein 250)
- GIGYF2 (GRB10 interacting GYF protein 2)
- SLK (STE20 like kinase)
- DPYSL2 (dihydropyrimidinase like 2)
- DOCK11 (dedicator of cytokinesis 11)
- SRRM2 (serine/arginine repetitive matrix 2)
- SUPT5H (SPT5 homolog, DSIF elongation factor subunit)
- MYL12A (myosin light chain 12A)
- ACTN1 (actinin alpha 1)
- FLNB (filamin B)
- OGA (O-GlcNAcase)
- HDGF (heparin binding growth factor)
- ASAP2 (ArfGAP with SH3 domain, ankyrin repeat and PH domain 2)
- MYOF (myoferlin)
- UBR4 (ubiquitin protein ligase E3 component n-recognin 4)
- EXOC4 (exocyst complex component 4)
- MSN (moesin)
- EEF1A1 (eukaryotic translation elongation factor 1 alpha 1)
- RPL4 (ribosomal protein L4)
- DDX17 (DEAD-box helicase 17)
- CKAP5 (cytoskeleton associated protein 5)
- SFPQ (splicing factor proline and glutamine rich)
- YWHAG (tyrosine 3-monooxygenase/tryptophan 5-monooxygenase activation protein gamma)
- STAT1 (signal transducer and activator of transcription 1)
- FNIP1 (folliculin interacting protein 1)
- TXNRD1 (thioredoxin reductase 1)
- PRRC2A (proline rich coiled-coil 2A)
- PPP1R15A (protein phosphatase 1 regulatory subunit 15A)
- PLEKHA4 (pleckstrin homology domain containing A4)
- TRIO (trio Rho guanine nucleotide exchange factor)
- UAP1 (UDP-N-acetylglucosamine pyrophosphorylase 1)
- SLC4A7 (solute carrier family 4 member 7)
- SMAD3 (SMAD family member 3)
- GBE1 (1,4-alpha-glucan branching enzyme 1)
- SLC38A2 (solute carrier family 38 member 2)
- LOXL2 (lysyl oxidase like 2)
- PODXL (podocalyxin like)
- AARS1 (alanyl-tRNA synthetase 1)
- CALR (calreticulin)
- TNFRSF6B (TNF receptor superfamily member 6b)
- YWHAE (tyrosine 3-monooxygenase/tryptophan 5-monooxygenase activation protein epsilon)
- PRKDC (protein kinase, DNA-activated, catalytic subunit)
- HNRNPA3 (heterogeneous nuclear ribonucleoprotein A3)
- ITPR3 (inositol 1,4,5-trisphosphate receptor type 3)
- MNMIP1 (manchette microtubule inner protein 1)

Decreased expression (100):
GAPDH, MT2A, VIM, TMSB10, FTL, RPL35A, TPT1, RPS6, RPS8, SCD, POTEF, HMGA1, MT1E, TP63, RPS19, RPL36A, RPS23, MT1X, TM4SF1, RPL31, RPLP2, HLA-B, RPL36, EGR1, RPL28,
ZFP36L1, RPLP1, RPL12, PTMA, ACTG1, RACK1, RPS25, RPS29, RPS24, NFAT5, RPS14, RPL37A, KMT2E, S100A10, RPL26, B2M, RPS27, RPL34, RPS16, TXNIP, GCLM, RPL7A, NUCKS1, SRGN, RPS12,
RPS13, S100A9, LOC112694756, RAB7A, S100A6, RPLP0, RPS5, VDAC1, RPL35, RPL32, IFITM1, PFN1, RPS21, WASF2, LOC102724023, RPS15, MAP1LC3B, PTP4A2, RPS10, RPL38, NPEPPS, CD44, EREG, RPL5, TIMP1,
ARID4B, FOSL1, IFIT2, SMURF2, RPL18, AREG, RPS28, RPL9, IFI6, HSP90AA1, RPS3, SEPTIN7, ASTN2, RPS2, RPS27A, UBE2B, PKM, RPL17-C18orf32, WSB1, TMEM41B, RPL27A, CCNI, SLC25A36, TUBA1B, JUN
